Organism: Mus musculus
Source: Enrichr library Gene Perturbations from GEO
Set type: genes differentially expressed after knockdown, knockout, mutation or overexpression of the named gene
Resource: http://www.ncbi.nlm.nih.gov/geo/

Up-regulated or higher (286):
Aaas, Abcc4, Acsl5, Adgrg7, Adsl, ADSS, Agpat5, Ahcy, Ak2, Alas1, Apol10a, Apol11b, Arhgef12, Atic, Atp1b2, Atp8b4, AW112010, B2m, Brix1, C1qbp, C1qtnf12, Cacybp, Ccl5, Ccng1, Cct2,
Cct3, Cct6a, Cd274, Cdk4, Cdk6, Cdkn1a, Cers2, Cfb, Cgas, Chordc1, Clec4b2, Cops4, Crbn, Csf2rb2, Ctsg, Cxcl10, Cxcl9, Dad1, Ddost, Ddx10, Ddx18, Ddx21, Ddx60, Def8, Dennd4c,
Denr, Ebp, Eif2b1, Elane, Erap1, Exosc8, F2r, Fam221a, Farsa, Fdps, Fgl2, Fkbp4, Ftsj3, Gbp11, Gbp2, Gbp2b, Gbp3, Gbp4, Gbp5, Gbp7, Gbp8, Gbp9, Gemin6, Gfpt1, Gm12185,
Gm12250, Gm5424, Gnl3, Got1, Gphr, Gspt1, Gtpbp4, Gvin-ps3, Gvin1, Gvin2, Gvin4, H1f0, H2-Aa, H2-Ab1, H2-Eb1, H2-K1, H2-L, H2-Q5, H2-Q6, H2-Q7, H2-Q8, H2-T10, H2-T22, H2-T25, Heatr1,
Cpd, Hsp90ab1, Hspa9, Hspd1, Hspe1, Hsph1, Hyou1, Ifi44, Ifi47, Iigp1b, Iigp1c, Il2rg, Imp4, Impa1, Impdh2, Irf1, Irgm1, Irgm2, Itga6, Jtb, Kars1, Kbtbd4, Kdm1a, Khnyn, L3mbtl2,
Lap3, Larp1, Lgals9, Ly6a, Ly6c1, M6pr-ps, Meiob, Mif, Mlkl, Mphosph10, Mpo, Mrto4, Ms4a3, Mt1, Mt2, Mthfd1, Mybbp1a, Nmi, Naa25, Naip2, Nampt, Naprt, Ndufb6, Nfu1, Nhp2,
Nifk, Nkg7, Nlrc5, Nmd3, Nol10, Nol11, Myc, Nom1, Nop10, Nop14, Nop58, Nop9, Nsun2, Ntan1, Nufip1, Oasl2, P4hb, Parp12, Parp14, Pcgf6, Pdia4, Pdia6, Pdilt, Phb1, Phf11c,
Pik3c3, Pla2g4c, Plac8, Polr1a, Polr1b, Polr2f, Pomp, Pop4, Ppa1, Ppat, Ppip5k2, Prdx6, Prmt5, Prmt7, Prpf31, Prps1, Prtn3, Psat1, Psma5, Psmb10, Psmb2, Psmb8, Psmb9, Psme1, Psme2,
Psmg1, Ptger3, Pum3, Pus10, Pwp1, Qars1, Rars1, Rbm12b2, Rcn1, Rexo2, Ripk2, Rny1, Ro60, Rpp38, Rrn3, Rrs1, Rsl1d1, Rsl24d1, Rtcb, Rtp4, Ruvbl1, Scd2, Scly, Scpep1, Sdad1,
Sec61a2, Serpina3f, Serpinb9, Set, Shq1, Slc26a2, Slc31a1, Slc38a2, Snord35a, Sp140l2, Srgn, Srm, Srp72, Srpk1, Ssr2, St13, Stat1, Suclg2, Susd2, Tap1, Tapbp, Tasor2, Tbrg1, Tex30, Tgtp1,
Thg1l, Thumpd3, Timm21, Timm23, Timm8a1, Tjp1, Tmem97, Tomm70a, Trafd1, Trmt1l, Tsr1, Tut4, Twsg1, Uchl5, Uck2, Ugcg, Uspl1, Utp18, Utp4, Vdac2, Vps13c, Vwa5a, Wars1, Wdr12, Wdr36,
Wdr43, Wdr55, Wdr75, Xlr4c, Yars2, Zbp1, Zbtb25, Zdhhc13, Zfp280c, Zfp954, Zfp958

Down-regulated or lower (314):
Fcrla, Fcrl1, 6430548M08Rik, Ceacam1, Ms4a7, Niban1, Clec4a3, Itgb2, Pld3, Itgad, Grap2, Itgb2l, Chp2, Agtr1a, Tmsb4x, Igkv10-96, Cst3, Gngt2, Lyn, Syt14, Itgb5, Rgl1, Dhrs7, Ptafr, Apoe, Selenop,
Hbq1a, Tcn2, Cybb, Cxcr2, Cd209f, Lsp1, Myo10, Rgs2, Acsl1, Ebf1, Syk, Vcam1, Ypel5, Adgre4, Snx15, Cd177, Cd84, Clec4a2, Sort1, Ifitm6, Pla2g7, Ctsf, Lgals3, Plxnb2, Spib,
Vpreb3, S100a9, Ube2r2, Id2, Slc11a1, Alox15, P2ry10b, Tmem65, Frmd4b, Ets1, Fxyd5, Cd33, Slc15a2, Akap7, Arhgap25, Sat1, Chst10, Cd79b, Cd68, Riok3, Cat, Ear6, Mgst1, Cript, Igkv4-59,
Itgam, Fn1, Cfp, Ear2, Csf3r, IL1F9, Igkv1-135, Alox5, Sec61g, Mir680-1, Ptgs2, Hpgd, Rsad2, Hexa, Cd86, Pparg, Stmp1, Ncoa4, Cd163, Sirpa, Aldh1a1, Plek, Bnip3l, Chil3, Igkv4-68,
Adipor1, Man2b1, Lcp1, Myadm, Chi3l1, Galnt3, Ms4a1, Igha, Mertk, Iscu, Il1r1, Bpgm, Mir692-1, Ptprc, Irf4, Calcrl, Ighv1-72, Rmnd5a, Pilrb1, Ly6d, Fcgrt, Mrc1, Yipf4, Tlr4, Abca1,
Arap2, Fpr1, C1qb, Fos, Fcna, Vsig4, Lpcat2, Csf1r, Mmp9, Mpzl1, Adgre1, Sdc3, Treml6, Ly96, Lcn2, Lpl, Mmp8, Abcc3, Dusp6, Plbd1, Spic, Ccr1, Lilrb4a, Lipa, P2rx4,
Pira2, Cbr2, Hacd4, Igf1, Kcnj10, Isca1, Zfp36, Gpc4, Cd79a, Ckb, Plekha2, Pygl, Clec4d, Hexb, Lcp2, Tyrobp, Ftl1, Pira11, Cd36, Camp, Dse, S100a8, Prkcb, Ltf, Cd5l,
Tent5c, Ccndbp1, Cd53, Slc25a24, Fam220a, Tlr7, Cd200r1l, Hpgds, Rag1, Slfn2, Lgals1, Hmox1, Mpeg1, Fmnl2, Entpd1, Pglyrp1, Fcer1g, Jchain, Ebi3, Mkrn1, Timp2, Ear12, Ighv1-26, Cyba, Neurl3,
Lrp1, Ghitm, Pou2af1, Tlr8, Ppp1cb, Slc9a9, Siglec1, Slc25a39, Fabp4, Ccl6, Prg3, Grn, Dhrs1, Pdgfc, Nedd9, Slc40a1, Trf, Mafb, Ear1, Gpr137b, Timd4, Pla2g15, Treml4, Dnaja4, AB124611,
Anxa5, Serinc1, Abcg3, Il7r, Adap2, Tmem273, Lgmn, LOC433053, C1qc, Npl, Il18, Bank1, Padi4, Igkj1, S100a6, Tlr13, Gda, Hscb, Cd72, Blnk, C1qa, Serpinb6a, Igkc, Clec2d, Slc16a7,
S100a11, Slc25a51, Anxa2, Ly9, Marcks, Aldh3b1, Pdzk1, Slc48a1, Mcemp1, Scd1, Epx, Cytip, Sqor, Clec4a1, Fcgr1, Ube2b, Slc37a2, Runx1t1, Ephx1, Lyz2, Retnlg, Rnf11, P2ry13, Pgap1, Dock8,
C5ar1, Prg2, Col14a1, Gfra2, Cmbl, Igkv4-80, Snca, Dcaf12, Ndfip1, Ang, Nfam1, Pttg1, Rnf10, Cd300a, Mmp25, Anxa1, Ube2o, Cd38, Pilrb2, Gabarapl2, Ccr3, Lilrb4b, Pik3c2a, Slco2b1, Epb41l3,
Prxl2b, Ngp, Laptm5, Ear10, Pilra, Slpi, Mrgpra2a, Slc7a8, Asah1, Axl, Wfdc21, Ankrd22, Slfn4

Gene list: Cd70 transgene mouse GSE22656 sample 1109
Study: GSE22656
